Organism: Homo sapiens
Source: CM4AI KOLF21J CRISPRi Gene Perturbation Atlas, Harmonizome

Up-regulated genes (236):
ABCA2, ABCA9, ADAM20, ADTRP, AHSG, AJM1, ALDH16A1, ALPK2, AP3B1, APOB, APOL6, ARMC12, ARRDC4, ASGR2, ATOH8, ATP13A4, AXDND1, B3GNT6, BCO1, BFAR, BSPH1, C17orf114, C1QL2, C4orf50, CATIP,
CATSPER3, CCDC83, CCL5, CD160, CD27, CD34, CD96, CDCA7, CEBPZ, CFAP141, CFAP299, CHRNA10, CLEC1A, CNGA1, CNOT3, COPA, CSMD3, CTDSPL, CTXN2, CTXND2, CYP2C18, CYP2D6, DACT1, DCAF12L1, DDR1,
DDX43, DHRS7, DLK2, DMRT1, DNAJA2, DPEP2, DRG2, EBF1, ENTPD3, EPHX4, EPM2AIP1, EPSTI1, ETV7, EYA4, FAM240C, FAM9C, FANCD2, FBXL8, FGF10, FGF21, FGL2, FIGN, FKBP3, FKBP6, FOXL2NB,
FPR3, FRMD6, GALNT9, GCOM1, GFOD2, GJA5, GJC2, GLRB, GOLGA8N, GPR142, GRK7, GSTT4, GTF2E2, GZMM, HBZ, HCRT, HES6, HHEX, HS3ST6, HSPB6, IDI1, IFIT1B, IL1A, IL2RB, IRX4,
ISY1, ITGAM, ITGAX, JOSD2, KCNIP3, KCNMA1, KCNMB4, KHK, KLHL10, KLHL6, KLK14, KLK15, KRTAP5-11, LBHD1, LCN15, LEKR1, LGMN, LOC122539214, LOC124904542, LRP2, LRRC55, LRRC73, LSM1, MAMSTR, MECOM,
MED28, MGAM, MGAT4D, MROH2A, MRPL1, MS4A8, MSMP, MYEOV, MYH13, MYO18B, MYPN, NELFB, NFAM1, NHLH1, NHLRC4, NOL3, NOLC1, NOTUM, NTNG1, NXPH4, OR2AG2, OR52E4, OR56A1, OR9H1, OTOA,
P2RY8, P4HTM, PAG1, PCDHA7, PCDHGB2, PDGFC, PEAK3, PIGO, PIK3C2G, PKD2L2, PKHD1L1, PLAC8, PNPLA8, POF1B, POPDC2, POTEJ, PPEF1, PPP1R2C, PPWD1, PRDM1, PRELP, PRSS57, PSTPIP1, PTPN20, R3HDML,
RABGAP1, RAD21L1, RASEF, RBM24, RELN, RGPD3, RHCG, RHOXF2, RNF113B, RNF39, ROBO4, SCN3A, SEL1L2, SERPINC1, SERTM1, SERTM2, SIGLEC15, SIGLEC7, SLC10A1, SLC22A14, SLC22A25, SMCO3, SNAI2, SOX1, SPMAP1,
SPRR2F, STMND1, TAGAP, TAS2R46, TBX15, TBX21, TEKT3, TEKTIP1, TIGIT, TIRAP, TLE4, TNFSF15, TPTE2, TRIM17, TRPC3, TRPC5OS, TRPM1, TSACC, TSLP, TSPAN32, TTC19, UNC5CL, UPK1A, UQCC4, VCX3B,
VN1R1, VSTM2A, WEE2, WNT4, XCL1, XPO6, ZBED5, ZNF688, ZNF697, ZNF835, ZSCAN2

Silenced gene: UQCC6
